Organism: Mus musculus
Source: Enrichr library RummaGEO DrugPerturbations 2025
Set type: genes differentially expressed after treatment with a drug or compound
Resource: https://rummageo.com/

Up-regulated or higher (298):
Abce1, Abhd5, Acmsd, Acsl4, Adamts1, ADH1C, Aebp2, Aen, Afp, Akt1s1, Aldh1b1, Aoc2, Aox1, Ap2m1, Apoc2, Arf6, Arhgdia, Arl9, Arpp19, Asns, Atf4, Bag3, Bhmt, Bnipl, Brd2,
Btg2, Btg3, Bzw1, Cacybp, Cad, Calca, Capza2, Cbr1, Ccdc120, Ccng1, Ccser2, Cct3, Cdc34, Cdk11b, Cdk9, Cdkn1a, Chchd4, Chd1, Chd5, Chka, Chordc1, Clcf1, Cndp2, Col5a3, Col7a1,
Crkl, Cstf1, Ctps1, Cttn, Cyb5r3, Cyp27b1, Dab1, Ddias, Ddx21, Ddx39a, Depdc7, Desi2, Dglucy, Dhx38, Dnai1, Dnajb4, Drg2, Dusp6, Dusp8, Dynll1, Eda2r, Edem1, Eif2s1, Eif3b, Eif3l,
Eif4a1, Eif4e, Eif4g2, Eif5a, Eif6, Eml4, Ephx1, Exoc4, Fbxo22, Fdxr, Fsaf1, Fst, Gar1, Gars1, Gclc, Gdf15, Gdf9, Ggct, Glud1, Gm2a, Gpatch4, Gpr108, Gpr75, Gspt1, Gss,
Gsr, H1f2, H3-3B, Hdgf, Hexim1, Hfe, Hnf4a, Hnrnpab, Hnrnpc, Hsp90aa1, Hsp90ab1, Hspa4, Hspa4l, Hspa9, Hsph1, Htatip2, Ikbkg, Insc, Ipo13, Ipo4, Isyna1, Jun, Jund, Kcne5, Kdm1a,
Klhl13, Kmo, Kmt5a, Kpna1, Krt8, Letm1, Lrrc73, Lsg1, Ly6e, Lzic, Map3k20, Map4k4, Mark3, Mb21d2, Mbd3, Mdh2, Mdm2, Mettl1, Mgmt, Mmp12, Morf4l2, Mrps18b, Mrps7, Mrto4, Mtmr2,
Mybbp1a, Myom1, Nacc1, Net1, Neto2, Nhp2, Nkx3-1, Nnmt, Nol9, Nop58, Npas2, Nqo1, Nub1, Nucleolin, Nudcd2, Nufip2, Nup50, Nup62, Nxph4, Odc1, Oser1, Osgin1, Ostn, Oxct2a, Palld,
Pbdc1, Pex39, Pgam1, Pgd, Pgp, Phf7, Phlda3, Picalm, Pigq, Plekha3, Plk2, Plpp2, Plxnb1, Pnpo, Poldip3, Polr2a, Polr2d, Polr2l, Pop1, Ppa1, Ppfibp2, Ppp2r2a, Ppp2r5e, Ppp4r3a, Prkar1a,
Prmt3, Prpf19, Prune1, Prxl2b, Rab3gap2, Rad23b, Rbm28, Rbp1, Rcan1, Rnd2, Rnf19a, Rpl12, Rpl13, Rpl41, Rpl7l1, Rps2, Rpsa, Rrbp1, Rrp12, Rrs1, Sack1g, Samd4, Scyl2, Sec16b, Senp6,
Serp1, Sesn2, Sf3b3, Siah2, Slc10a3, Slc23a3, Slc25a17, Slc25a39, Slc35d1, Slc39a7, Slc41a3, Smim36, Smim8, Smpdl3b, Sorbs2, Spatc1l, Spcs2, Spmip2, Spns1, Srxn1, Ssr1, Stard4, Stip1, Stt3b, Sult1a1,
Supt6, Susd6, Syvn1, Tgif1, Thoc5, Tincr, Tinf2, Tle5, Tmem132c, Tmem167, Tmem214, Tmem223, Tmem41b, Tnfaip1, Tnfrsf12a, Tob1, Tpi1, Trappc13, Trib1, Trip10, Trmt1, Trmt61a, Trp53inp1, Tsku, Tspan4,
Tstd1, Tuba1b, Tuba1c, Tubb2a, Tubb4b, Txnrd1, Ube2j2, Ubox5, Ubqln1, Ugdh, Uqcr10, Usp50, Usp7, Vhl, Wdr74, Wdr77, Wwp2, Xkr9, Yrdc, Zbtb7b, Zfp750, Zfr, Zmat3

Down-regulated or lower (154):
Agxt2 P2rx4 Nudt16 Sema4g Echdc2 Bbip1 Tle2 Tex264 Ptdss2 Lhfpl2 Bmf Ncmap Rad51b Pcsk4 Notum Ddo Adra1d Elmo3 C1rl Ivd Lmbrd1 Ogt Arhgef37 Nrbp2 Coq10a
Fam193b Arl4d Myorg Dhrs11 Hykk Ppm1k Tnfrsf1b Tlr5 Fzd8 Masp2 Fcgrt Etfbkmt Zkscan8 Gcgr Tk1 Fyco1 Izumo4 Fxyd1 Glul Gpcpd1 Ccpg1 Gatd3a Ido2 F7 Slc17a8
Cbx7 Polr3gl Tsacc Scnn1a Emp2 Adrb3 Cpsf4l Fggy Mdm4 Hectd3 Ddx17 Cant1 Mettl26 Rfc5 Mylk Dhdh Hpd Zcchc7 Ube2r2 Lrit1 Proc Nr1i3 Hgfac Il1rap Ngef
Dixdc1 Ppp1r9a Fn3k Sirt3 Dcdc2a Prodh Rtn2 Abcc6 Cpn2 Sptbn2 Stab2 Pigr Eif4e3 Cyp2e1 Hectd2 Leng8 Kifc2 Cnmd Gsap Slc12a7 Tmem98 Nlrc5 Mroh1 Rap1gap Tafazzin
Tom1l1 Fetub Pcp4l1 Phyhd1 Adra1b Tmem60 Hdac11 Olfml1 Srsf5 Inpp1 pc Ccdc107 Asgr2 Pitpnm2 Atxn2l Vwa8 Phldb2 Cyp46a1 Ypel3 Ghrl Ap1s3 Celf2 Slc29a1 Grn Pde4c
Agbl5 Gckr Ccnl2 Adgrg3 N4bp2l1 Oaf Nrn1 Atosa Lipc Hsd17b11 Appl2 Ccdc157 Ccs Dpp4 Atat1 Nfix Adhfe1 Hjurp Klhdc7a Slco2b1 Klkb1 Clcn7 Itga4 Ptgds Rsrp1
Calcoco1 Tlcd1 Lzts3 Gne

Gene set: GSE62843,GSE64371 2 V 0 FURAN MOUSE
Study: GSE62843, GSE64371
